# BRD-K95196255_-666_MCF7_24.0_h_10.0_um

Organism: Homo sapiens
Source: Harmonizome dataset LINCS L1000 CMAP Signatures of Differentially Expressed Genes for Small Molecules
Set type: small molecule perturbation
Association: gene-small molecule associations by differential expression of gene following small molecule perturbation
Measurement: gene expression by L1000 assay

Increased expression (94):
- 1060P11.3
- ABCA1 (ATP binding cassette subfamily A member 1)
- ABCG2 (ATP binding cassette subfamily G member 2 (JR blood group))
- ABHD4 (abhydrolase domain containing 4, N-acyl phospholipase B)
- ACKR3 (atypical chemokine receptor 3)
- ADM (adrenomedullin)
- AKR1C1 (aldo-keto reductase family 1 member C1)
- AKR1C2 (aldo-keto reductase family 1 member C2)
- ALDOC (aldolase, fructose-bisphosphate C)
- AREG (amphiregulin)
- ATF3 (activating transcription factor 3)
- BHLHE40 (basic helix-loop-helix family member e40)
- BMP2 (bone morphogenetic protein 2)
- BNIP3L (BCL2 interacting protein 3 like)
- BRD4 (bromodomain containing 4)
- BTG1 (BTG anti-proliferation factor 1)
- C1QB (complement C1q B chain)
- CA1 (carbonic anhydrase 1)
- CADM1 (cell adhesion molecule 1)
- CBS (cystathionine beta-synthase)
- CD163 (CD163 molecule)
- CDKN1A (cyclin dependent kinase inhibitor 1A)
- COL11A1 (collagen type XI alpha 1 chain)
- CPE (carboxypeptidase E)
- DDIT4 (DNA damage inducible transcript 4)
- DKK3 (dickkopf Wnt signaling pathway inhibitor 3)
- EIF5A (eukaryotic translation initiation factor 5A)
- EPHA3 (EPH receptor A3)
- F3 (coagulation factor III, tissue factor)
- FAM107A (family with sequence similarity 107 member A)
- FEZ1 (fasciculation and elongation protein zeta 1)
- FOSL1 (FOS like 1, AP-1 transcription factor subunit)
- FTH1 (ferritin heavy chain 1)
- GADD45A (growth arrest and DNA damage inducible alpha)
- GADD45B (growth arrest and DNA damage inducible beta)
- GCLC (glutamate-cysteine ligase catalytic subunit)
- GDF15 (growth differentiation factor 15)
- HMOX1 (heme oxygenase 1)
- IER5 (immediate early response 5)
- IGKC (immunoglobulin kappa constant)
- INHBA (inhibin subunit beta A)
- IRS2 (insulin receptor substrate 2)
- JAG1 (jagged canonical Notch ligand 1)
- KDM3A (lysine demethylase 3A)
- KLF6 (KLF transcription factor 6)
- LHFPL6 (LHFPL tetraspan subfamily member 6)
- LRRC17 (leucine rich repeat containing 17)
- MAFF (MAF bZIP transcription factor F)
- MAP1B (microtubule associated protein 1B)
- MAP1LC3B (microtubule associated protein 1 light chain 3 beta)
- MFAP5 (microfibril associated protein 5)
- MT1E (metallothionein 1E)
- MT1F (metallothionein 1F)
- MT1G (metallothionein 1G)
- MT1H (metallothionein 1H)
- MT1HL1 (metallothionein 1H like 1)
- MT1X (metallothionein 1X)
- MT2A (metallothionein 2A)
- MXI1 (MAX interactor 1, dimerization protein)
- NCAM1 (neural cell adhesion molecule 1)
- NDRG1 (N-myc downstream regulated 1)
- NEBL (nebulette)
- NFKBIA (NFKB inhibitor alpha)
- NTRK2 (neurotrophic receptor tyrosine kinase 2)
- P4HA1 (prolyl 4-hydroxylase subunit alpha 1)
- P4HA2 (prolyl 4-hydroxylase subunit alpha 2)
- PALLD (palladin, cytoskeletal associated protein)
- PER1 (period circadian regulator 1)
- PGM1 (phosphoglucomutase 1)
- PHGDH (phosphoglycerate dehydrogenase)
- PHLDA3 (pleckstrin homology like domain family A member 3)
- PIM1 (Pim-1 proto-oncogene, serine/threonine kinase)
- PLAU (plasminogen activator, urokinase)
- PMEPA1 (prostate transmembrane protein, androgen induced 1)
- PSAT1 (phosphoserine aminotransferase 1)
- RAP1GAP (RAP1 GTPase activating protein)
- S100P (S100 calcium binding protein P)
- SCG5 (secretogranin V)
- SIK1 (salt inducible kinase 1)
- SLC2A1 (solute carrier family 2 member 1)
- SLC7A11 (solute carrier family 7 member 11)
- SPAG4 (sperm associated antigen 4)
- SPARCL1 (SPARC like 1)
- SQSTM1 (sequestosome 1)
- STAB1 (stabilin 1)
- SYT1 (synaptotagmin 1)
- TFAP2A (transcription factor AP-2 alpha)
- TIPARP (TCDD inducible poly(ADP-ribose) polymerase)
- TXNRD1 (thioredoxin reductase 1)
- VEGFA (vascular endothelial growth factor A)
- ZBTB16 (zinc finger and BTB domain containing 16)
- ZIC1 (Zic family zinc finger 1)
- ZMAT3 (zinc finger matrin-type 3)
- ZNF91 (zinc finger protein 91)

Decreased expression (32):
- STMN1 (stathmin 1)
- XBP1 (X-box binding protein 1)
- FXYD2 (FXYD domain containing ion transport regulator 2)
- IMPA2 (inositol monophosphatase 2)
- CKS2 (CDC28 protein kinase regulatory subunit 2)
- MAP7 (microtubule associated protein 7)
- CDC20 (cell division cycle 20)
- ALDH1A2 (aldehyde dehydrogenase 1 family member A2)
- TPD52L1 (TPD52 like 1)
- CDKN2C (cyclin dependent kinase inhibitor 2C)
- PLK1 (polo like kinase 1)
- S100A7 (S100 calcium binding protein A7)
- SLC1A1 (solute carrier family 1 member 1)
- KIF20A (kinesin family member 20A)
- POLE2 (DNA polymerase epsilon 2, accessory subunit)
- ARMCX6 (armadillo repeat containing X-linked 6)
- CD200 (CD200 molecule)
- DLGAP5 (DLG associated protein 5)
- CA12 (carbonic anhydrase 12)
- NETO2 (neuropilin and tolloid like 2)
- MAD2L1 (mitotic arrest deficient 2 like 1)
- RELN (reelin)
- CEP55 (centrosomal protein 55)
- TNFSF10 (TNF superfamily member 10)
- S100A12 (S100 calcium binding protein A12)
- PRC1 (protein regulator of cytokinesis 1)
- GALNT6 (polypeptide N-acetylgalactosaminyltransferase 6)
- CCNA2 (cyclin A2)
- TMSB15A (thymosin beta 15A)
- DPYD (dihydropyrimidine dehydrogenase)
- SRSF6 (serine and arginine rich splicing factor 6)
- UGCG (UDP-glucose ceramide glucosyltransferase)
